# A549 UNC1999 1ΜM 24H

Organism: Homo sapiens
Source: Enrichr library Sciplex Drug Perturbation Signatures 2025
Set type: genes differentially expressed after treatment with a drug or compound
Resource: https://jaspar.elixir.no/

Up-regulated or higher (498):
ABCB8, ABCC2, ABHD2, ABL1, ABR, ABTB3, ACACA, ACBD6, ACTN1, ACTN4, ACTR2, AFG2A, AGAP3, AGR2, AHCYL2, ALCAM, ALDH3A1, ANAPC16, ANK2, ANKRD11, ANKRD12, ANKRD27, ANKRD52, ANLN, ANTKMT,
ANXA2, APBB2, APMAP, APRT, ARB2A, ARHGAP11A, ARHGEF2, ARL4C, ARPC2, ASF1B, ASXL2, ATP5F1B, AVL9, B2M, B4GALT5, BAZ1B, BAZ2A, BBX, BCAP31, BICD1, BLOC1S1, BMPR2, BNC2, BNIP2, BRCA1,
BRK1, BSG, BTBD2, BTRC, C1QBP, C1RL, C2CD3, CA12, CACNB2, CADM1, CADM2, CALM1, CALR, CALU, CAMSAP2, CAVIN1, CBX5, CCT5, CD151, CD81, CDC27, CDC42SE2, CEACAM6, CEMIP2, CHSY1,
CISD1, CKAP5, CLASP1, CLPTM1, CLPX, CLU, CMSS1, COBLL1, COL4A3, COL5A2, COPB1, COPZ1, CORO1B, COX6B1, CPSF4, CPSF7, CREB3L2, CRTAP, CTBP2, CTSD, CUTA, CYTH2, DCLK2, DCTN4, DENND2B,
DGCR8, DHCR7, DHX15, DIAPH1, DIAPH3, DICER1, DIDO1, DLGAP3, DNAJC5, DNM1L, DNM2, DOCK5, DPP8, DTL, DTNB, DUSP5, EBF1, ECPAS, EEF1D, EIF2AK3, EIF2S1, EIF3A, EIF3B, EIF3I, EIF3J,
ELP2, ENO1, EPDR1, EPRS1, ERCC4, EREG, EZH1, FA2H, FADS2, FANCC, FASTKD1, FBXL20, FER, FERMT2, FGA, FGD6, FGFR1, FIGN, FLNA, FLNB, FOXM1, FRYL, FSTL3, FTL, FXYD6-FXYD2,
GALNT10, GALNT15, GALNT2, GANAB, GAPDH, GGCX, GGH, GINM1, GINS1, GIT1, GLE1, GNB1, GPAA1, GPAT3, GPC6, GPD2, GPHN, GPR39, GREB1L, GRN, GRPEL1, GSR, GTSE1, GUSB, GXYLT1,
HACD3, HACL2, HEATR3, HECTD4, HELLS, HEXA, HMMR, HNRNPF, HNRNPU, HSD17B10, HSP90AA1, HSP90AB1, HSPA5, HSPB1, HUWE1, ICE2, IDE, IFT88, IGF2BP3, IGSF11, IGSF3, ILF3, INF2, INO80, ITCH,
ITGB5, ITPRID2, ITSN1, IWS1, JAK1, JMJD8, KDELR1, KHDC4, KIF14, KIF18A, KIF18B, KIF20B, KIF24, KIF3C, KIFC3, KNTC1, KPNB1, KRT18, KRT7, KRT8, KRT81, KYNU, LAMB1, LATS1, LATS2,
LDHA, LDLR, LGALS3BP, LIMCH1, LIMK2, LITAF, LMF2, LMO7, LRIG1, LRP10, LRRFIP1, LSM14A, LTBR, MACROD1, MAP2K1, MAP2K6, MAP4K4, MAP7, MAPK1, MAVS, MCM10, MCM3AP, MCM4, MDM2, MED27,
MEGF8, MESD, METTL15, METTL8, MGME1, MGST1, MGST3, MIDN, MLKL, MLST8, MORC4, MPDU1, MPP3, MSH2, MSI2, MTBP, MTCH2, MYH10, MYH9, MYL6, MYO18A, MYO5A, MYOF, NAA38, NAMPT,
NAP1L4, NAT8, NCAPD2, NCLN, NCOA3, NDUFA10, NDUFAF6, NEIL3, NHS, NHSL1, NOD1, NOL11, NOSTRIN, NPM1, NR2C1, NRAS, NRCAM, NSF, NSMAF, NSMCE1, NT5C2, NTN4, NUP54, NUP93, OGFOD1,
P3H1, PA2G4, PACSIN2, PALB2, PALS2, PAPPA, PARN, PAWR, PCNX2, PDCD6IP, PDE10A, PDK4, PDLIM5, PELI1, PFN1, PGRMC2, PHC3, PHLDA3, PHPT1, PIP4K2B, PIP5K1A, PKM, PKP4, PLD3, PLEC,
PLEKHA5, PLEKHG2, POLR2L, POTEF, PPIB, PPIG, PPM1G, PPM1H, PPP2R5E, PRAG1, PRKCSH, PRKDC, PROCR, PRR11, PRRC2B, PSMA5, PSMB5, PSMB7, PSMF1, PTBP1, PTBP3, PTGES2, PTP4A2, PTPRM, PUM3,
PUS7L, RAB10, RAB27B, RAB34, RAD51B, RANGAP1, RAPH1, RARB, RBM15, RBMX, RFWD3, RILPL1, RNASE12, RND3, RNF10, RNF121, RNF19A, RNF216, RPL10A, RPL15, RPL18, RPL27, RPL28, RPL31, RPL36A,
RPL38, RPL8, RPLP1, RPN1, RPS19, RPS24, RPS3, RPS5, RPS6, RRM1, RTF1, RTN3, RTN4, RUSC2, RXRA, RXYLT1, S100A10, SCD, SCGB1D1, SENP6, SEPHS1, SEPTIN10, SEPTIN11, SEPTIN7, SERBP1,
SERF2, SF3A3, SF3B3, SFTPA2, SGPP1, SINHCAF, SIRAL1, SIRT3, SLC12A2, SLC20A2, SLC2A3, SLC35F5, SLC39A10, SLC7A5, SLF2, SLIT3, SMAD6, SMC4, SMOX, SNX2, SPG21, SPIRE1, SPTBN1, SRPK1, SRRM1,
SSBP2, SSR4, STXBP4, STXBP5, SYMPK, TBC1D1, TBC1D16, TBCA, TEAD1, TFDP2, TIMELESS, TK1, TMCC1, TMEM164, TMEM245, TMEM41B, TMEM65, TMEM87B, TMPO, TMSB4X, TNFAIP8, TOP3A, TRIM28, TRIM66, TRIOBP,
TSPAN14, TSPAN15, TSPAN3, TSPAN9, TUBA1B, TYMS, UBA52, UBB, UBE2D3, UBE2E2, UBE2J2, UBE4B, UBL4A, UBOX5, UGDH, UNKL, URGCP, USP25, USP9X, VARS1, VCL, VTI1A, VWA8, WDR20, WDR45,
WDR73, WSB1, WWC2, XPO6, XPR1, XRCC3, XRCC6, YAF2, YIF1B, YIPF5, YWHAB, YWHAZ, ZBTB38, ZBTB44, ZBTB5, ZC3HC1, ZFP36L1, ZMYND8, ZNF431, ZNF526, ZNF569, ZNF638, ZNRF3

Down-regulated or lower (499):
AAGAB, ABCC3, ABCC4, ACER3, ACIN1, ACYP2, ADAM17, ADD3, AFF4, AHCYL1, AKAP13, AKR1B10, AKR1C2, AKT3, ALDH18A1, ALDH1A1, ANAPC1, ANKH, ANKMY1, ANKRD13C, ANKRD17, AP2A2, AP2B1, APP, APPL2,
ARFGEF1, ARHGAP11B, ARHGAP12, ARHGAP26, ARHGAP5, ARHGEF28, ARID4B, ARIH1, ARL15, ASAP1, ASAP2, ASH1L, ATM, ATP1B1, ATP2A2, ATP9A, ATXN10, AUH, AUTS2, BCAS3, BCL9L, BICRAL, BIRC6, BLTP2, BMPR1B,
BOD1L1, BPTF, BRAF, BRD10, BRD2, CACNA1D, CAMK1D, CAMK2D, CARD8, CARNMT1, CASK, CATSPERB, CCAR1, CCDC91, CCNL1, CDC42, CDK13, CDK19, CDK6, CENPO, CEP170, CEP192, CEP350, CEP83, CEP95,
CFH, CFLAR, CHD1, CHPT1, CLMN, CMIP, CMTM4, CNKSR3, CNOT4, CNTN1, CNTNAP3, CNTNAP3B, CP, CPEB4, CPNE8, CRIM1, CRK, CSNK2A2, CST3, CTNNB1, CTTN, CUEDC1, CYP24A1, CYRIB, DCAF5,
DDX42, DDX6, DEGS1, DENND4A, DHX32, DHX9, DIS3L2, DLGAP4, DST, DUSP16, EDN1, EHBP1, EIF4G3, ELF2, ELF3, ELL2, ELOF1, EML4, ENSA, EPB41L1, EPS8, ERC1, ERC2, ERMP1, ESYT2,
ETF1, ETFA, ETNK1, ETV6, EXOC4, EXOC6, EYA4, EZR, FAF2, FAM107B, FAM177A1, FAM193A, FAM20B, FBXL17, FBXO11, FCGBP, FCHSD2, FGD4, FHIT, FILIP1, FN1, FNDC3A, FOSL1, FOXK1, FOXO1,
FOXP1, FRAS1, FTH1, GALM, GARRE1, GATAD2A, GBE1, GCLM, GCN1, GDI2, GEN1, GFPT1, GIGYF2, GIPC1, GLG1, GLIS3, GNA13, GOLGB1, GOLM1, GOSR1, GPBP1, GPCPD1, GPR107, GPR135, GRAMD1A,
GTPBP4, GULP1, HDGF, HEATR1, HECW1, HERC2, HERC4, HFE, HGD, HIP1, HMGXB3, HNRNPC, HOMER2, HOOK3, HSP90B1, HSPG2, IGF1R, IGF2BP2, IGSF1, IMMP2L, INPP4B, INTS8, IPO7, IQGAP1, IRS2,
ITPR2, KANSL1, KCNT2, KDM3B, KDM5A, KDM6A, KIAA0319L, KIAA1549, KIAA1671, KIF13A, KIF13B, KIF1C, KIF3B, KIF5B, KLHL20, KLHL5, KMT2C, KPNA6, LARP1, LARP4B, LCLAT1, LCORL, LDLRAD4, LGR4, LINGO2,
LMNA, LOC112694756, LPCAT3, LPGAT1, LPP, LRPPRC, LRRFIP2, LUC7L3, LYN, MACF1, MACO1, MAGED1, MAP3K2, MAP3K20, MAP3K21, MAST4, MCU, MED13L, MED29, MEGF9, MGLL, MIA3, MKI67, MLPH, MORF4L1,
MTCL1, MTF2, MTFMT, MUC5AC, MUC5B, MYO10, MYO1D, MYO6, NAP1L1, NBEA, NCEH1, NCOA6, NCOR1, NDUFS1, NEK7, NFAT5, NINL, NKTR, NLK, NMT1, NOCT, NOP58, NR1D2, NR2F2, NR3C1,
NR6A1, NRG1, NRP1, NSMCE2, NT5DC3, NUP155, NUP98, OLA1, OPHN1, ORAI2, OSBPL8, OSBPL9, PABPC1, PACS1, PAN3, PARD3, PATJ, PCDH9, PCED1B, PCNX1, PCSK5, PDE1C, PDE4D, PDE7A, PHACTR2,
PHGDH, PHKB, PIAS1, PIK3C2A, PIK3CB, PILRB, PIP4K2A, PLA2G4A, PLCB1, PLCB4, PLCXD3, PLEKHA7, PLEKHM1, PLPP1, PMEPA1, POLG2, POLK, POU2F1, PPHLN1, PPP1R21, PPP1R9A, PPP2R2C, PPP4R3A, PRICKLE2, PRKCA,
PRKD1, PRPF8, PSME4, PTAR1, PTGR1, PTPRF, PTPRK, R3HDM2, RAB3GAP1, RAB3GAP2, RAB5A, RALGAPA1, RAP1B, RARRES1, RARS1, RBFOX2, RBFOX3, RBM6, RBPJ, RBPMS, RDH11, RDX, RERE, RIC8B, RLF,
RNF115, RNF38, ROBO1, ROCK2, RPAP2, RPH3AL, RPL13A, RPL19, RPL27A, RPL5, RPL6, RPL7L1, RPS17, RPS2, RPS6KC1, RRBP1, RSBN1L, RUFY1, S100A4, S100A6, SAMD12, SAMD8, SBF2, SBNO1, SCAF11,
SCMH1, SEL1L, SEL1L3, SENP5, SEPTIN6, SETBP1, SETD5, SGCD, SH3D19, SH3RF1, SIL1, SIMC1, SIPA1L3, SKAP2, SKI, SKIL, SLC22A3, SLC38A1, SLC38A2, SLC67A1, SMARCC1, SMC5, SMG6, SMIM44, SOS1,
SOS2, SPATS2, SPECC1, SPG11, SPIDR, SPPL2A, SRBD1, SRGAP1, ST3GAL2, ST6GAL2, SUGP2, SUPT5H, SYBU, SYNE2, TACC1, TACC2, TANC2, TAOK1, TAOK3, TASOR2, TBC1D8, TBL1X, TBL1XR1, TCF12, TCF7L2,
TCP11L1, TECPR2, TENT2, TENT4A, TESC, TFPI, THADA, THEM4, THRB, THSD7A, TKT, TLK2, TM4SF20, TM9SF3, TMC5, TMEM87A, TMOD3, TMTC2, TNFRSF10B, TNIP1, TNS3, TOP2B, TP53I3, TP63, TPM4,
TRA2A, TRAK1, TRAM1, TRAP1, TRIM44, TRIP12, TRIP4, TRPM7, TTC28, TTC3, TTC39B, TUT4, UBAP2, UBE4A, UBR2, UBR3, UIMC1, USO1, USP15, USP3, USP32, USP45, USP7, VCAN, VMP1,
VRK3, WAC, WDFY2, WDPCP, WIPF1, WWOX, WWP2, XIAP, XPO7, YWHAQ, ZBTB20, ZC3H18, ZCCHC7, ZFAND3, ZFC3H1, ZKSCAN1, ZMAT4, ZMYM2, ZNF148, ZNF280D, ZNF292, ZNF609, ZNF618, ZNF652
